Organism: Homo sapiens
Source: Enrichr library LINCS L1000 Chem Pert
Set type: genes differentially expressed after treatment with a drug or compound
Resource: https://clue.io/

Up-regulated or higher (168):
GADD45A LXN MET AHNAK SEMA3C RPS6KA2 FXR1 MGAT4B TP53I3 GDI1 ITGB5 APLP2 TUBB2A ACKR3 TCEAL4 GPX4 VCAN SQSTM1 SNHG32 DUSP4 SPOCK1 SOX4 ITGBL1 HMGA2 IGFBP3
THBS2 EMP1 FHL1 PSAP IRS2 VAT1 TIMP2 GCC2 SERINC1 CD55 TUBA1A DEPP1 ITGB4 MFAP5 HBP1 VPS51 WDR45 PLEKHA5 DHRS3 LTBP1 CSTA AMIGO2 TNIP1 EFNA1 ADAM28
GRN SLC7A7 PLAAT3 GPNMB FADS3 H2AC6 MME DHRS7 SLC35E2B IL1B VNN1 ANXA4 CBLB AHNAK2 PPL FEZ1 WDR13 CDK19 PHYH PIK3IP1 CIAO3 RIOK3 CEMIP RGS10 DARS1
SOD2 CCN5 STX7 NOP53 FOXD1 RBKS MYL9 TFPI2 SULF1 F11R ST6GALNAC2 HEBP2 YPEL5 BTG1 DIAPH2 ETHE1 EGFR SH3BGRL MTSS1 LIMS1 MYO6 CAMLG NPC1 ITPR3 CD52
PRSS8 MTMR11 PBXIP1 KDM3A LGALS3 KYNU LTBP2 NDRG1 MGLL CA12 FN1 TMSB15A ITGA3 HLA-E IGBP1 TFPI GAS6 TSC22D3 SLC1A1 LETMD1 ITGAV PDCD4 TPM1 SNCA EZR
PGLS SULT1C2 SSPN R3HDM4 PPBP CCNG2 DCN MAFF MUC1 SERPINA3 ORAI3 MCOLN1 JAG1 DUSP6 PSD3 PNRC1 DKK1 GSN F13A1 EIF4B FAXDC2 H2AC25 ADIRF SPATA20 POLD4
CIRBP SPINT1 ARMCX1 IDS LAMC2 BNIP3L SAT1 GAA ABCC3 KDM5B TPP1 H1-0 OPTN ZNF277 NT5E ZC2HC1A DNAJB2 CDH13

Down-regulated or lower (152):
ANP32E, ASF1B, ATAD2, ATF5, ATP5MC1, AUNIP, AURKA, AURKB, BAG2, BAZ1A, BCHE, BIRC5, BRCA1, BTG3, BUB1, CCNA2, CCNB2, CCNE2, CCNF, CDC25A, CDC45, CDC6, CDC7, CDK1, CDK2,
CDKN3, CEACAM1, CENPN, CENPU, CEP55, CSE1L, CYCS, DDIT4, DHFR, DONSON, DTL, EPB41L2, EXO1, EXOSC9, EZH2, FANCI, FEN1, FGFR3, FKBP14, FOXM1, GABBR2, GBP1, GINS1, GINS2, GINS3,
GTSE1, H2AZ1, HAT1, HELLS, HMGB1, HMGB2, HNRNPD, IFI44, IGKC, KIF11, KIF18B, KIF20A, LBR, LIG1, LMNB1, LSM5, MAD2L1, MCAM, MCM10, MCM2, MCM3, MCM4, MCM5, MCM6, MEIS2,
MELK, MLEC, MOCS2, MSH2, MSH6, MYBL2, MYCBP, NCAPG, NCAPG2, NCAPH, NEIL3, NOLC1, NR2F1, NUSAP1, OIP5, OLFM1, ORC6, PARP2, PBK, PCLAF, PCNA, PFAS, PGAM1, PHGDH, PLS1,
POLE2, POLR3G, POLR3K, PRC1, PSAT1, PSMD1, RAD51AP1, RANBP1, RFC2, RFC3, RFC4, RFC5, RPA2, RRM1, RRM2, SCGB2A1, SCGB2A2, SCML1, SCML2, SDF2L1, SHCBP1, SKP2, SNAP25, SNRPB, SNRPD1,
SORD, SPC25, SPDL1, SRM, SSR1, SUB1, SUV39H1, TACC3, TFAM, TFDP1, TFF3, TIMELESS, TIPIN, TK1, TMEM97, TMPO, TMX1, TPX2, TRIP13, TUBG1, TYMS, UBE2S, UBR7, USP13, VRK1,
ZWILCH, ZWINT

Gene set: LJP006 MCF10A 24H-torin-1-3.33
